# LJP005 MCF7 24H-PD-0325901-0.37

Organism: Homo sapiens
Source: Enrichr library LINCS L1000 Chem Pert
Set type: genes differentially expressed after treatment with a drug or compound
Resource: https://clue.io/

Up-regulated or higher (23):
APOD, CAPN6, DDX3Y, DNAJC12, GPER1, GRIA2, KCNJ16, LTF, MAOA, NEFL, NFIB, PTPN6, RPS4Y1, SERPINA1, SERPINA3, SLC39A6, STC1, TCN1, TESC, UCP2, VWA5A, WFDC2, WIF1

Down-regulated or lower (35):
- ADIRF (adipogenesis regulatory factor)
- APP (amyloid beta precursor protein)
- CCND1 (cyclin D1)
- CEACAM6 (CEA cell adhesion molecule 6)
- CST6 (cystatin E/M)
- DHCR24 (24-dehydrocholesterol reductase)
- DNAJA3 (DnaJ heat shock protein family (Hsp40) member A3)
- DUSP4 (dual specificity phosphatase 4)
- EGR1 (early growth response 1)
- EIF5A (eukaryotic translation initiation factor 5A)
- EPHA3 (EPH receptor A3)
- EREG (epiregulin)
- FABP4 (fatty acid binding protein 4)
- FBN1 (fibrillin 1)
- GLIPR1 (GLI pathogenesis related 1)
- IRS2 (insulin receptor substrate 2)
- ITGB5 (integrin subunit beta 5)
- ITGBL1 (integrin subunit beta like 1)
- KLF4 (KLF transcription factor 4)
- LOXL1 (lysyl oxidase like 1)
- LRRC15 (leucine rich repeat containing 15)
- NBL1 (NBL1, DAN family BMP antagonist)
- NNMT (nicotinamide N-methyltransferase)
- NPRL2 (NPR2 like, GATOR1 complex subunit)
- PXDN (peroxidasin)
- RRM2 (ribonucleotide reductase regulatory subunit M2)
- SH3BP4 (SH3 domain binding protein 4)
- TARBP1 (tRNA guanosine 2 -O-methyltransferase TARBP1)
- TIAM1 (TIAM Rac1 associated GEF 1)
- TIMP3 (TIMP metallopeptidase inhibitor 3)
- TLR4 (toll like receptor 4)
- TMSB15A (thymosin beta 15A)
- TNFRSF21 (TNF receptor superfamily member 21)
- TNS3 (tensin 3)
- VCAM1 (vascular cell adhesion molecule 1)
